CPC001 PC3 24H-cabergoline-10.0
Homo sapiens, Enrichr library LINCS L1000 Chem Pert

Set type: genes differentially expressed after treatment with a drug or compound
Resource: https://clue.io/

Up-regulated or higher (9):
CASP6, DYNLT3, GYG2, ITGB1BP1, MLEC, POU3F2, TCF20, TIMM9, YME1L1

Down-regulated or lower (7):
- ARFIP2 (ARF interacting protein 2)
- BCLAF1 (BCL2 associated transcription factor 1)
- ATP7A (ATPase copper transporting alpha)
- CAPN10 (calpain 10)
- DNASE2 (deoxyribonuclease 2, lysosomal)
- UFM1 (ubiquitin fold modifier 1)
- ATP2B2 (ATPase plasma membrane Ca2+ transporting 2)
